SUZ12
Homo sapiens, Harmonizome dataset CM4AI KOLF21J CRISPRi Gene Perturbation Atlas

SUZ12 polycomb repressive complex 2 subunit. This zinc finger gene has been identified at the breakpoints of a recurrent chromosomal translocation reported in endometrial stromal sarcoma. Recombination of these breakpoints results in the fusion of this gene and JAZF1. The protein encoded by this gene contains a zinc finger domain in the C terminus of the coding region. [provided by RefSeq, Jul 2009] (NCBI Entrez Gene Database, 23512)

Set type: gene perturbation
Association: gene-gene perturbation associations by differential expression of gene A following perturbation of gene B
Measurement: gene expression by RNA-seq

Increased expression (378):
MOB3C, IL11, VSX2, BAHCC1, HHEX, SH2D4B, AMIGO1, PHF24, ZNF541, RASD1, LHX5, IL19, CHRNA6, RASL11A, ILDR2, OR2A12, PPP1R14C, FAM107A, PRDM6, CXCL17, SLC22A13, SMIM41, CTXND1, MT1M, NWD1,
LHX6, FGF9, ITPKA, LY6G6C, BCAS1, RAD9B, ADRA2A, PRDM1, SLC6A3, ZNF704, PSCA, MYF6, CRIP1, GREM1, ESAM, PAG1, AMDHD1, MT1E, KCNQ5, GATA4, ADAM33, ACVRL1, SOWAHB, AKR1C8, LGI1,
IHO1, H2AC19, S100A3, WNT8A, GNRH1, C1GALT1C1L, BFSP2, TEKTIP1, CPB2, GPR25, GUCY1A1, RFPL3, NRROS, BSX, F7, C3orf22, LCN12, KCNIP3, OCM2, C1QTNF12, GALNT17, ATOH7, GRIN2C, CAPS, PITX3,
PRG2, DBH, SMIM32, IRX1, DRC5, LOXL4, GALNT5, NKPD1, ANXA1, PF4V1, SPATA31G1, PIEZO2, COL25A1, BMP3, PTGS2, TSHZ1, THSD1, C20orf204, PRRT1B, MAP3K4-AS1, TMEM275, FCMR, ANKRD42-DT, LITAFD, CCDC83,
OC90, CCN3, EXOC3L1, OR52E5, GRAP, CLIP4, FOXC2, NKX2-5, NKX2-2, ACOT1, OR2A5, NKX3-2, TMPRSS3, MLN, FPR2, C3orf80, MSX1, INSRR, C1QL4, CCR7, MYH13, PGLYRP1, IL1R1, TFEC, IL6,
DMBX1, THSD7B, TACSTD2, COX8C, SCARA5, LRTM3, SOX17, PNMA5, DDN, RRAD, OSR2, PROB1, GJB2, UCP3, KCNJ8, PAX9, BZW1, PAX2, HES7, ZNF467, SIX6, FAM90A26, ZACN, CD93, DNAJC5B,
SIM1, SLC5A9, FGD2, GPR52, ROBO4, SPINK1, SPINK6, ANGPTL8, CARD6, SLC25A52, MBOAT4, HMGB4, NUP85, PCDHGB4, TBX1, BPIFB1, PRAC1, C17orf107, CHRFAM7A, SLC32A1, PRRX1, ACKR2, C9orf50, KMO, UNCX,
AGR2, EGR3, OR1B1, CHIT1, KCNK7, PIH1D2, GRIN1, EFCAB9, CEBPA, LHX2, SLC38A3, PGR, LCNL1, AGAP2, AKR7A3, C11orf91, GAGE10, SLC7A9, ARL13A, DUOX2, ERICH3, RAD21L1, C7orf33, ADORA3, DLX3,
XCR1, ZPBP, CHAT, MLC1, MT1H, FGF10, ENTPD8, EMP1, WNT4, GOLGA8M, FOXE3, CHST5, UBR1, FOXE1, UPK1B, GALNTL5, LRRC26, LRRC24, DUOXA1, LMOD2, IL25, TDRD10, SLC52A1, PPP1R14D, GRIN3A,
COL6A5, SP100, NKX6-1, SLC6A17, CHI3L1, HOXD3, PLET1, EXD3, DNTT, NPAS4, DEFB134, CBFA2T3, CDH10, NYX, BCL2L11, SLC17A7, IGIP, RPS28, TMCO6, SIPA1L2, NDUFA9, KALRN, LETM2, BTN1A1, CACNB4,
UNC5C, PRDM2, SIMC1, BAZ1A, EPOP, TBX5, ASRGL1, AKT1, REEP4, CACNA1G, HES6, TBX20, FXYD2, DUSP9, TMEM151A, NFIA, C2orf81, GPR27, SYTL2, SLC1A2, MGAT4C, PCDH11X, EEF1A2, PRSS22, TAL1,
SHISA8, MSTO1, METTL22, LINGO2, PHLDA2, KCNQ3, FOXC1, RBM20, DHX37, LIMCH1, USP3, SLIT1, HLA-E, WRNIP1, KCNE1, KLF2, SGK3, PTTG1IP, TSHZ3, GMIP, FASTKD4, AMPH, ZDHHC5, CCL28, SLC25A24,
SLC29A1, PLAC9, COL23A1, HS6ST3, TBX15, GABRA4, TMC6, TMEM131L, WFDC2, CSMD1, WNT5B, PURA, FAM78B, ADGRL3, NPTX2, SLC52A3, ZNF12, PPP2R2B, SMAD3, ANKHD1, SHOX2, ELOVL7, GCC1, SHC2, IL18,
VIPR1, CEND1, HTRA1, TUBA8, MAP3K6, RHOV, TLCD2, PITX2, MEGF11, DNAJC27, NTRK3, PLPPR1, SCRN3, PVR, ATXN1, PYY, AUTS2, CRABP2, MT1F, NETO1, GAS2L3, EFNB1, ZFPM2, EFCAB13, BARX1,
TSGA10, MCTS1, TAGLN2, TENM4, ATP8B1, RAD52, MED19, CRLF1, EPHA4, WNT5A, BRINP1, RARRES1, MAFK, BCL3, RASGRF2, TMSB10, CCDC88C, WFDC3, MPRIP, LRP2, SATB2, KLHL29, TMEM204, ARID5B, RNF39,
RYR2, NDUFA6, CR1L

Decreased expression (160):
C10orf95, C16orf54, TMT1B, PPIL6, COL20A1, MED28, MYZAP, NOXO1, RASGRP3, RTBDN, PKP1, CCNB3, AADACL3, PRSS51, NDUFA13, FTCD, LRRTM2, ADRA1A, NMUR1, RAMP1, OR2F1, ALPK2, ITGAL, IRF2-DT, MYL10,
GOLGA6L4, CALCA, LOC124900192, PEX12, SCRG1, ZNF99, SYCP1, KLHL7, CENPN, CAPZA1, ZMAT1, ITGA4, APBB2, GSN, TXNDC11, TMEM131, SEPHS1, ERBIN, TTC29, ZNF184, TPM2, ZNF737, MAD2L2, SLC2A1, SLC33A2,
PTCD2, WDR75, EHMT1, SYT4, SLC39A14, KLHDC10, KIF25, EXO1, XRCC2, ARHGEF1, SUPT7L, NCK2, SPIRE2, DNAL1, SPMIP4, GPR3, NOA1, LRGUK, UPRT, FBXW10, ADSL, NFKBIZ, TBCE, SOD1, CORO2A,
CIART, IER2, H2BC13, EIF2B4, PEX11G, ZBTB25, SLC39A7, ETNK1, NR2C1, PUS7, CDCA7, FGD4, RPN1, FAM110C, PSMD4, ZNF587, MAP10, ZNF583, TCN2, ARLN, CHPF2, TSR2, DEPTOR, NDUFB11, PRPF40A,
EML4, FECH, PLCH1, PSAT1, POFUT1, MVP, PKD1L3, RPS24, SUZ12, SLC41A1, RASAL2, RTTN, XPR1, STXBP5L, VRTN, ZNF41, ZNG1F, HIGD1B, SOX2, CTTNBP2, H3C2, SNTB2, UGP2, AP1S1, RBM11,
GOLIM4, HAT1, TLN1, RARS2, AIF1L, THAP1, MSN, TJP2, TRIR, PLCB3, TFR2, TBC1D5, H2BC9, LASP1, JRKL, PDZD4, MRTFB, QSER1, SLC29A2, FHIP1A, GLUL, STEEP1, NMNAT2, POLR2G, SURF6,
HDAC8, TRIM28, L1TD1, NUP155, PYCR3, ATMIN, SNRNP200, FAM3C, IDE, TDRP
